Organism: Homo sapiens
Source: Enrichr library LINCS L1000 Chem Pert
Set type: genes differentially expressed after treatment with a drug or compound
Resource: https://clue.io/

Up-regulated or higher (22):
- GPX3 (glutathione peroxidase 3)
- HACD1 (3-hydroxyacyl-CoA dehydratase 1)
- APLP2 (amyloid beta precursor like protein 2)
- MSLN (mesothelin)
- COL4A2 (collagen type IV alpha 2 chain)
- SELENOW (selenoprotein W)
- TSPAN13 (tetraspanin 13)
- ENO1 (enolase 1)
- LAMP3 (lysosome associated membrane protein 3)
- MXRA7 (matrix remodeling associated 7)
- PRKCI (protein kinase C iota)
- LYN (LYN proto-oncogene, Src family tyrosine kinase)
- HYOU1 (hypoxia up-regulated 1)
- TSPAN8 (tetraspanin 8)
- GSTP1 (glutathione S-transferase pi 1)
- TNS3 (tensin 3)
- AKAP8L (A-kinase anchoring protein 8 like)
- CAST (calpastatin)
- UPK1B (uroplakin 1B)
- STEAP1 (STEAP family member 1)
- SCARB2 (scavenger receptor class B member 2)
- PLCB1 (phospholipase C beta 1)

Down-regulated or lower (27):
- AREG (amphiregulin)
- CD200 (CD200 molecule)
- CDC25A (cell division cycle 25A)
- CDCA4 (cell division cycle associated 4)
- CEBPD (CCAAT enhancer binding protein delta)
- COL1A1 (collagen type I alpha 1 chain)
- DDIT4 (DNA damage inducible transcript 4)
- DNAJB1 (DnaJ heat shock protein family (Hsp40) member B1)
- EIF5 (eukaryotic translation initiation factor 5)
- FZD7 (frizzled class receptor 7)
- GADD45B (growth arrest and DNA damage inducible beta)
- GATA2 (GATA binding protein 2)
- HES1 (hes family bHLH transcription factor 1)
- IER2 (immediate early response 2)
- LTF (lactotransferrin)
- NRIP1 (nuclear receptor interacting protein 1)
- PDE4B (phosphodiesterase 4B)
- PHLDA1 (pleckstrin homology like domain family A member 1)
- PIK3R1 (phosphoinositide-3-kinase regulatory subunit 1)
- PLAT (plasminogen activator, tissue type)
- PROM1 (prominin 1)
- SRSF6 (serine and arginine rich splicing factor 6)
- SYBU (syntabulin)
- TFAP2A (transcription factor AP-2 alpha)
- TRIB3 (tribbles pseudokinase 3)
- WEE1 (WEE1 G2 checkpoint kinase)
- ZFP36 (ZFP36 zinc finger CCCH-type)

Set: LJP006 BT20 3H-PHA-793887-10
